procaine-1674
Homo sapiens, Harmonizome dataset CMAP Signatures of Differentially Expressed Genes for Small Molecules

Set type: small molecule perturbation
Association: gene-small molecule associations by differential expression of gene following small molecule perturbation
Measurement: gene expression by microarray

Increased expression (98):
ABCA7, ADGRG1, ADGRG2, AMPD3, ARHGEF4, ARR3, ARTN, ATP2A2, ATXN2L, BTBD7, C3, CAVIN1, CD58, CDON, CFAP410, CGREF1, CHST2, CNGB3, CRIP1, CROCC, CST6, DDR1-DT, DOK1, DOK4, EGFL7,
ELOVL2, EPHA5, ERAP1, ERN2, FZR1, GNG3, GNG4, GNL3L, H3C11, HNRNPUL2, HR, HYMAI, IDS, IFT54, IRF1, KCND3, KCNJ5, KDM4C, KDM8, LAT2, MAP4, MAPK7, MARK4, MASP2, MBOAT7,
MED25, METTL16, MPZ, MST1, MZT2B, NCAPH2, NDRG4, NMT2, NR4A1, PHLDA1, PHTF2, PIP4K2B, PLEKHG6, PRPH, PTGES, PTN, RAB28, RANBP3, RASAL2, RGS10, RNF126P1, SAFB, SH2B1, SLC12A9, SLC48A1,
SLC6A6, SLIT2, SMG6, SMPDL3B, SNW1, SOCS1, SPTLC2, STRA6, SYN2, TMEFF1, TMEM63A, TNFRSF21, TP53I11, TPMT, TSKS, TSNAXIP1, TSPAN2, TSPAN9, URB1, ZER1, ZFPL1, ZMYM4, ZNF639

Decreased expression (98):
- ACAD10 (acyl-CoA dehydrogenase family member 10)
- AHDC1 (AT-hook DNA binding motif containing 1)
- AKR1C3 (aldo-keto reductase family 1 member C3)
- ALS2CL (ALS2 C-terminal like)
- ANKRD11 (ankyrin repeat domain 11)
- AP1B1 (adaptor related protein complex 1 subunit beta 1)
- ARHGAP11A (Rho GTPase activating protein 11A)
- ATG9A (autophagy related 9A)
- BBC3 (BCL2 binding component 3)
- BCL11B (BCL11 transcription factor B)
- C1orf216 (chromosome 1 open reading frame 216)
- CAPRIN2 (caprin family member 2)
- CCDC88C (coiled-coil and HOOK domain protein 88C)
- CDC42BPB (CDC42 binding protein kinase beta)
- CILK1 (ciliogenesis associated kinase 1)
- CISH (cytokine inducible SH2 containing protein)
- CLEC16A (C-type lectin domain containing 16A)
- COL4A5 (collagen type IV alpha 5 chain)
- CTSC (cathepsin C)
- CWC25 (CWC25 spliceosome associated protein)
- DDIT3 (DNA damage inducible transcript 3)
- DHX35 (DEAH-box helicase 35)
- DSCAM (DS cell adhesion molecule)
- DUSP8 (dual specificity phosphatase 8)
- EFHD1 (EF-hand domain family member D1)
- EGLN3 (egl-9 family hypoxia inducible factor 3)
- EVPL (envoplakin)
- FAAH (fatty acid amide hydrolase)
- FAM13B (family with sequence similarity 13 member B)
- FASTKD5 (FASTK mitochondrial RNA regulator 5)
- FLJ22184
- GMEB1 (glucocorticoid modulatory element binding protein 1)
- GUSBP3 (GUSB pseudogene 3)
- HCFC2 (host cell factor C2)
- HEATR3 (HEAT repeat containing 3)
- HGSNAT (heparan-alpha-glucosaminide N-acetyltransferase)
- HIRA (histone cell cycle regulator)
- HMOX1 (heme oxygenase 1)
- IPO8 (importin 8)
- IRF2BP1 (interferon regulatory factor 2 binding protein 1)
- ITPKC (inositol-trisphosphate 3-kinase C)
- KRT86 (keratin 86)
- LAMB3 (laminin subunit beta 3)
- MICAL1 (microtubule associated monooxygenase, calponin and LIM domain containing 1)
- MPI (mannose phosphate isomerase)
- MRM1 (mitochondrial rRNA methyltransferase 1)
- MSRA (methionine sulfoxide reductase A)
- MT1H (metallothionein 1H)
- MTCL1 (microtubule crosslinking factor 1)
- MTMR6 (myotubularin related protein 6)
- MYO9A (myosin IXA)
- NEO1 (neogenin 1)
- NPIPB15 (nuclear pore complex interacting protein family member B15)
- PARG (poly(ADP-ribose) glycohydrolase)
- PDZRN3 (PDZ domain containing ring finger 3)
- PHC2 (polyhomeotic homolog 2)
- POGLUT2 (protein O-glucosyltransferase 2)
- PPIP5K2 (diphosphoinositol pentakisphosphate kinase 2)
- PTK6 (protein tyrosine kinase 6)
- PYCR3 (pyrroline-5-carboxylate reductase 3)
- RAB3A (RAB3A, member RAS oncogene family)
- RBM42 (RNA binding motif protein 42)
- RCOR3 (REST corepressor 3)
- REPS2 (RALBP1 associated Eps domain containing 2)
- RLF (RLF zinc finger)
- RPAP1 (RNA polymerase II associated protein 1)
- RPH3AL (rabphilin 3A like (without C2 domains))
- SCMH1 (Scm polycomb group protein homolog 1)
- SCML2 (Scm polycomb group protein like 2)
- SH2D4A (SH2 domain containing 4A)
- SKA1 (spindle and kinetochore associated complex subunit 1)
- SLC20A2 (solute carrier family 20 member 2)
- SLC25A23 (solute carrier family 25 member 23)
- SLC35C1 (solute carrier family 35 member C1)
- SLC46A3 (solute carrier family 46 member 3)
- SNHG20 (small nucleolar RNA host gene 20)
- STAG3 (STAG3 cohesin complex component)
- STBD1 (starch binding domain 1)
- TIMM50 (translocase of inner mitochondrial membrane 50)
- TMEM62 (transmembrane protein 62)
- TMUB2 (transmembrane and ubiquitin like domain containing 2)
- TNFSF13 (TNF superfamily member 13)
- TNKS2 (tankyrase 2)
- TOM1 (target of myb1 membrane trafficking protein)
- TPST2 (tyrosylprotein sulfotransferase 2)
- ULBP2 (UL16 binding protein 2)
- VPS33A (VPS33A core subunit of CORVET and HOPS complexes)
- YEATS2 (YEATS domain containing 2)
- YIPF5 (Yip1 domain family member 5)
- ZNF211 (zinc finger protein 211)
- ZNF268 (zinc finger protein 268)
- ZNF276 (zinc finger protein 276)
- ZNF281 (zinc finger protein 281)
- ZNF573 (zinc finger protein 573)
- ZNF668 (zinc finger protein 668)
- ZNF675 (zinc finger protein 675)
- ZNF696 (zinc finger protein 696)
- ZW10 (zw10 kinetochore protein)
